LJP006 PC3 24H-palbociclib-0.37
Homo sapiens, Enrichr library LINCS L1000 Chem Pert

Set type: genes differentially expressed after treatment with a drug or compound
Resource: https://clue.io/

Up-regulated or higher (49):
PTPRN2 CXCR4 HLA-DRA CPA3 SERPINB6 ADD3 SPINK2 KCNMA1 DPP4 SERPINE2 HLA-DQA1 MFAP5 SGK1 SESN1 DACH1 SELENOP PAWR ZBTB20 DCN CCN2 PRKAR2B CPVL SC5D FAM107A SLC4A4
CD74 SLC1A1 PTN LEPROT ANK3 LUM LPIN1 KIAA0485 HLA-DRB1 ADIRF CCND1 F2RL1 EPHA3 HOPX PRKX AREG PRDX2 S100A14 SPON1 SMPDL3A SLC38A1 GOLGA8B HLA-DPA1 CD59

Down-regulated or lower (31):
FOXM1, ELANE, AZU1, HES1, CSTA, RAB31, MNDA, CHN1, CLEC11A, CENPE, NOSIP, BID, OLFM1, CCNA2, PLCB1, DLGAP5, LAMP5, MAD2L1, ST3GAL5, UGCG, MSX1, MYBL2, NEFL, CCNF, SYNE3,
ANP32E, NETO2, TDO2, MKI67, CCL20, AURKB
